Gene list: NEK7 knockdown 96h HCC515
Species: Homo sapiens
Database: Enrichr library L1000 Kinase and GPCR Perturbations
Set type: genes differentially expressed after knockdown, knockout, mutation or overexpression of the named gene
Resource: https://clue.io/

Up-regulated or higher (300):
B4GALT7, S100A5, ZBTB14, C2CD2L, TAP2, CUL2, KIR2DL1, OR3A3, RPL5, RNF24, SSX2IP, WNT8B, VAC14, GPR12, RPA3, ZNHIT2, RPF1, RPS7, POLR1HASP, IL5RA, KIR2DS1, GDF11, ADCYAP1R1, PGP, ZNF518A,
FCAR, H4C7, ILF3, HIKESHI, MED25, H2BC17, KRT84, ARHGAP33, CHRNB3, BOK, HOXD9, CALCR, RBM22, SLC8A1, KRT38, KIR2DS4, RPS28, NDUFAF5, FASLG, BMP3, ZBTB6, OR2S2, PRDM10, ZBTB7A, MC1R,
SMIM2, EXO5, SLC14A2, TEC, EML3, DSCR4, ZNF174, CD28, RFX3, ZBTB1, MYC, OPN1SW, ZXDB, MIER2, ZNF550, NPAP1, HOXA11, NEU3, BAZ2A, RUNX2, ZMIZ2, DRICH1, MRNIP, ZFP2, CLBA1,
SLC49A3, WDR5B, ZNF263, DHX58, IKZF2, SRSF8, CYP19A1, KLHL18, TNKS, FAM204A, TIAL1, GYPE, RASGRP2, ENOX2, PLEKHG3, SMG8, TLE6, LLPH, CHRNE, GHRHR, RDH8, YY2, CAMK2B, ABHD4, ZNF639,
TNK1, BNIP1, KRT32, LPL, ZNF200, PIK3R3, DCAF17, ZNF41, CCT8L2, OR2F2, CEP164, CMA1, GUCY1B2, USPL1, TEX41, CBR4, GYPB, TLL2, CDK6, GPR173, GH2, TRD, ORC4, TXNRD3, WRNIP1,
FAM110D, SPTBN5, POFUT2, IL23A, MTMR10, IFNA7, MYO5A, EZH1, PSMA2, TRBC2, LOC145678, GUCY1A2, METTL2B, NEU2, FER1L4, EIF4E2, LOC100129648, ZNF3, LUZP4, CLEC4E, FGF23, STX17, HS3ST1, KEL, IL18RAP,
SZT2, TAAR3P, NOP16, RPS3A, TRIT1, CCDC85B, ST3GAL5, C3orf36, MCFD2, SLC11A2, LOC100507619, PA2G4, IFNA10, MRM1, PLD1, RPS6, H2BC11, PIGV, TFDP3, NUBP2, H2BC13, NABP1, ZNF446, ZSCAN32, TIMM22,
FGF16, TSKU, YWHAH-AS1, ATXN8OS, MC3R, VWA7, FBXO22, KRTAP1-3, OR3A1, TEX10, MUC8, OR2J2, TRPV5, KCNK7, FLJ20712, KRT35, ANGPT4, TRIM52, HCN4, XCR1, KCNC2, CHIA, GJA9, KLRD1, LINC02249,
SLC6A6, MYO7B, CCDC82, CIITA, TMEM39A, CDKL5, SCN10A, NCR1, MOS, ADGRG3, DLG4, KCNA2, KPLCE, SSX3, YAF2, KRTAP5-9, KAZALD1, LOC100506469, OR2F1, SLC2A11, LOC100131825, H2AC15, OR7C1, SUGP1, SIK2,
FOXL1, CABP2, RRAGB, ANO10, TECPR2, POU6F1, ECE2, GLRA1, OR2J3, FOXE3, SNIP1, OR7C2, OPRM1, ZNF391, PRDM9, GHR, PAPOLG, LBX1, P2RY4, NACA, PAX4, H4C1, MAN1A2, GOLGA6A, KCNMB3,
KRT19P2, PTGFR, FSHB, ETV2, OR12D3, PIGQ, ABCC5, NYX, SCN2B, RPS14, MTNR1B, H4C4, GCK, NFKB2, SEC14L3, LOC100127972, LYRM9, MT4, SEC31B, C2orf68, PTPRJ, LYZL6, ZNF484, RBMY2FP, CAPN10,
C5AR2, PCDHB1, HTR4, CR1, GRM8, TRMT1, SIRT5, SLC66A3, FFAR3, PIK3R2, PPARD, TRGV5, NUDT7, SMG6, TNFSF11, PEX12, SLC25A14, TXK, GAGE1, BBS9, CEACAM3, BRD7P3, RHD, ZIC4, KIR2DS3

Down-regulated or lower (300):
ABCB6, ABCC6, ABCC9, ABCF2, ABHD8, ABL2, ACAT2, ACSBG2, ACTA2, ACTR1A, AFDN, AGFG1, AKAP4, ALDOC, ALG12, ALLC, AMELY, ARHGAP44, ASMT, ASPM, ATP11A, ATP2B3, ATP5MC3, ATP6V1D, ATP9A,
BARX2, BDH1, BEGAIN, BIRC5, BLTP3B, BRCA1, C12orf43, C2CD2, C5orf22, CA5A, CACNG5, CAMKMT, CARD10, CBL, CCHCR1, CDC25A, CDC25C, CDKL2, CDKN2D, CEP152, CEP43, CERT1, CHAF1A, CHUK, CPLX2,
CPN2, CPS1-IT1, CSNK1G1, CYCS, CYLC1, CYP2R1, CYP2U1, CYTH2, CYTH3, DAPK2, DBF4B, DBT, DCAF7, DCAKD, DDR1-DT, DEK, DHODH, DNAH2, DOCK6, DOCK9, DRG2, DYNC1I2, E2F1, EEF1AKMT2, EHMT1,
ELP6, ENOPH1, EPB41L1, ERBB3, ERC1, ERC2-IT1, ESPN, ESRRA, EXOC3, EXOG, EXOSC2, F10, FAABTP, FAAP24, FAM215A, FAM66D, FAM76A, FANCA, FBXO21, FDPS, FEV, FGF6, FKBP4, FNDC11, FOXP3,
FOXRED2, FZD8, GABPB1, GAS8-AS1, GEMIN2, GFER, GK2, GLRX3, GNPAT, GOSR1, GPR4, GRM1, GRTP1, GSTM1, GSTT4, GTF2A1, GTSE1, H1-1, HCFC1, HIF1AN, HNF1A, HNRNPU, HR, HSPA8, HTR6,
IBA57, ICMT, IPO9, IRF5, ITFG2, ITPK1, ITSN1, KCNC3, KCNJ9, KCNQ4, KIR3DX1, KLHL23, KLK15, KRIT1, KRT75, L2HGDH, LIMD1, LMTK2, LMX1B, LOC100507164, LOC100507284, LOC220077, LOC440792, LRAT, LRRC40,
LSM14B, MADCAM1, MED16, MEF2D, METTL16, MINDY2, MKI67, MRTFA, MSH3, MSI1, MVK, MYBPC3, MYCNOS, MYH14, MYLK, N4BP3, NBR2, NCAPG, NCAPG2, NCAPH2, NDST3, NDUFS1, NDUFS2, NF2, NFATC2IP,
NGLY1, NKX3-2, NOCT, NOL10, NPAS2, NPY4R, NR2E3, NRTN, NSFL1C, ONECUT1, OPA3, OR10H1, OR2H1, OSM, P2RX3, PAK2, PANK3, PART1, PBRM1, PCDHA5, PCDHA9, PCDHGA11, PCDHGA8, PCYT1B, PDE3A,
PEAK1, PELP1, PHAF1, PHF20L1, PHF7, PIN1P1, PMS2P4, POLR2J4, POM121, POTEKP, PPARA, PPP2R2B, PPP2R5B, PREP, PREX2, PRKAR2A, PRKCD, PRM1, PRPH, PSMD2, PSPN, PTPN11, PTPN12, PTPN9, RAB35,
RAB40C, RAB6A, RAD52, RALGAPA1, RBBP9, RGN, RHEB, RHO, RIBC2, RND3, RO60, ROBO4, RPGR, RTEL1, RUNX1, SBF1, SCAND2P, SDHA, SDHAP1, SEMA4G, SESN1, SKP2, SLC12A4, SLC13A4, SLC35F6,
SLC50A1, SLC67A1-AS, SLC68A1, SPAG11A, SPAG5, SPATA31C2, SPG21, SPTLC3, SSUH2, ST6GALNAC4, STAMBP, SYNJ2, SYNJ2BP, TAB2, TAF4, TAF9B, TAS2R14, TBCE, TBX1, TCP10L3, TEX28, TIMELESS, TIMM9, TLX2, TMC7,
TMCO1, TMEM50A, TOP3A, TOX4, TRAIP, TRIB3, TRIM3, TRIP4, TRPV4, TSR3, TTLL5, TUBA8, TUBGCP3, UBE2D2, ULBP1, UNC45A, USP22, VIM, VPS45, WDR76, WFDC8, WSB2, ZFPL1, ZNF286A, ZNF358
